Set: indapamide-3970
Species: Homo sapiens
Database: Harmonizome dataset CMAP Signatures of Differentially Expressed Genes for Small Molecules
Set type: small molecule perturbation
Association: gene-small molecule associations by differential expression of gene following small molecule perturbation
Measurement: gene expression by microarray

Increased expression (99):
- LOC100131510
- CEACAM3 (CEA cell adhesion molecule 3)
- CCKAR (cholecystokinin A receptor)
- NR1I2 (nuclear receptor subfamily 1 group I member 2)
- TMOD1 (tropomodulin 1)
- TRIP6 (thyroid hormone receptor interactor 6)
- LLPH (LLP homolog, long-term synaptic facilitation factor)
- ST8SIA3 (ST8 alpha-N-acetyl-neuraminide alpha-2,8-sialyltransferase 3)
- ADH1A (alcohol dehydrogenase 1A (class I), alpha polypeptide)
- PCDH12 (protocadherin 12)
- PRDM14 (PR/SET domain 14)
- LTB4R (leukotriene B4 receptor)
- AFM (afamin)
- TFEB (transcription factor EB)
- CD74 (CD74 molecule)
- CPLANE1 (ciliogenesis and planar polarity effector complex subunit 1)
- NUDCD3 (NudC domain containing 3)
- VCX2 (variable charge X-linked 2)
- SSTR5 (somatostatin receptor 5)
- BCL2L10 (BCL2 like 10)
- ARTN (artemin)
- RHOH (ras homolog family member H)
- CADM3 (cell adhesion molecule 3)
- S100A7 (S100 calcium binding protein A7)
- RBBP9 (RB binding protein 9, serine hydrolase)
- GLP1R (glucagon like peptide 1 receptor)
- ZMIZ2 (zinc finger MIZ-type containing 2)
- NUP54 (nucleoporin 54)
- SNCG (synuclein gamma)
- SV2A (synaptic vesicle glycoprotein 2A)
- MTHFR (methylenetetrahydrofolate reductase)
- RBM12B (RNA binding motif protein 12B)
- LOC440895 (two pore channel 3 pseudogene)
- SEMA4F (ssemaphorin 4F)
- GYG2 (glycogenin 2)
- EGR4 (early growth response 4)
- ELN (elastin)
- ZNF391 (zinc finger protein 391)
- CTNNA2 (catenin alpha 2)
- ART1 (ADP-ribosyltransferase 1)
- IL2RB (interleukin 2 receptor subunit beta)
- FGF18 (fibroblast growth factor 18)
- ADD2 (adducin 2)
- KCNC1 (potassium voltage-gated channel subfamily C member 1)
- SYDE1 (synapse defective Rho GTPase activating protein 1)
- FSHB (follicle stimulating hormone subunit beta)
- HEG1 (heart development protein with EGF like domains 1)
- DPF1 (double PHD fingers 1)
- FKRP (fukutin related protein)
- PLCH1 (phospholipase C eta 1)
- FRMD4B (FERM domain containing 4B)
- B3GNT4 (UDP-GlcNAc:betaGal beta-1,3-N-acetylglucosaminyltransferase 4)
- MNMIP1 (manchette microtubule inner protein 1)
- URB1 (URB1 ribosome biogenesis factor)
- RUNX1 (RUNX family transcription factor 1)
- BMP1 (bone morphogenetic protein 1)
- VPS53 (VPS53 subunit of GARP complex)
- LAMB4 (laminin subunit beta 4)
- SEMA3G (semaphorin 3G)
- BIRC3 (baculoviral IAP repeat containing 3)
- HP (haptoglobin)
- NPR1 (natriuretic peptide receptor 1)
- TBC1D2 (TBC1 domain family member 2)
- STIM1 (stromal interaction molecule 1)
- NTRK2 (neurotrophic receptor tyrosine kinase 2)
- CLEC4M (C-type lectin domain family 4 member M)
- OMD (osteomodulin)
- CAPN2 (calpain 2)
- DPP4 (dipeptidyl peptidase 4)
- ADAM29 (ADAM metallopeptidase domain 29)
- CNTLN (centlein)
- HLA-DOA (major histocompatibility complex, class II, DO alpha)
- BCORL1 (BCL6 corepressor like 1)
- FUT5 (fucosyltransferase 5)
- PPP2R1B (protein phosphatase 2 scaffold subunit Abeta)
- CPN2 (carboxypeptidase N subunit 2)
- TRMT9B (tRNA methyltransferase 9B (putative))
- TBCD (tubulin folding cofactor D)
- KHSRP (KH-type splicing regulatory protein)
- CSHL1 (chorionic somatomammotropin hormone like 1)
- GABBR1 (gamma-aminobutyric acid type B receptor subunit 1)
- SAFB (scaffold attachment factor B)
- CAPN10 (calpain 10)
- NOVA2 (NOVA alternative splicing regulator 2)
- TBXT (T-box transcription factor T)
- TFAP2A (transcription factor AP-2 alpha)
- IKBKE (inhibitor of nuclear factor kappa B kinase subunit epsilon)
- PLCE1 (phospholipase C epsilon 1)
- GALNT3 (polypeptide N-acetylgalactosaminyltransferase 3)
- GPR37L1 (G protein-coupled receptor 37 like 1)
- ZNF771 (zinc finger protein 771)
- IL1R2 (interleukin 1 receptor type 2)
- ZNF646 (zinc finger protein 646)
- CLCN4 (Cl-/H+ antiporter 4)
- ZNF440 (zinc finger protein 440)
- ZNF76 (zinc finger protein 76)
- ADGRA2 (adhesion G protein-coupled receptor A2)
- AMACR (alpha-methylacyl-CoA racemase)
- MDFI (MyoD family inhibitor)

Decreased expression (100):
- PLSCR4 (phospholipid scramblase 4)
- GPRIN2 (G protein regulated inducer of neurite outgrowth 2)
- CCDC71 (coiled-coil domain containing 71)
- MOB3B (MOB kinase activator 3B)
- CEMIP (cell migration inducing hyaluronidase 1)
- CLBA1 (clathrin binding box of aftiphilin containing 1)
- IFT54 (intraflagellar transport 54)
- ZNF696 (zinc finger protein 696)
- PACS1 (phosphofurin acidic cluster sorting protein 1)
- ITGA8 (integrin subunit alpha 8)
- DEAF1 (DEAF1 transcription factor)
- VN1R1 (vomeronasal 1 receptor 1)
- C8orf44 (chromosome 8 putative open reading frame 44)
- BCO1 (beta-carotene oxygenase 1)
- SLPI (secretory leukocyte peptidase inhibitor)
- RUSC2 (RUN and SH3 domain containing 2)
- CLDN11 (claudin 11)
- DLL3 (delta like canonical Notch ligand 3)
- DGAT1 (diacylglycerol O-acyltransferase 1)
- HYMAI (hydatidiform mole associated and imprinted)
- GRPR (gastrin releasing peptide receptor)
- RPL23AP32 (ribosomal protein L23a pseudogene 32)
- AKR1B10 (aldo-keto reductase family 1 member B10)
- FLJ22184
- CCDC134 (coiled-coil domain containing 134)
- PRAMEF11 (PRAME family member 11)
- ACADS (acyl-CoA dehydrogenase short chain)
- PRKCE (protein kinase C epsilon)
- CNGB3 (cyclic nucleotide gated channel subunit beta 3)
- CDKN2D (cyclin dependent kinase inhibitor 2D)
- ANKRD2 (ankyrin repeat domain 2)
- RNF126P1 (ring finger protein 126 pseudogene 1)
- RND1 (Rho family GTPase 1)
- GNG7 (G protein subunit gamma 7)
- CIDEB (cell death inducing DFFA like effector b)
- SLC52A1 (solute carrier family 52 member 1)
- SERPINE2 (serpin family E member 2)
- FOXN2 (forkhead box N2)
- TMEM242 (transmembrane protein 242)
- BRINP2 (BMP/retinoic acid inducible neural specific 2)
- KCNMB1 (potassium calcium-activated channel subfamily M regulatory beta subunit 1)
- GPR176 (G protein-coupled receptor 176)
- CLCN6 (Cl-/H+ antiporter 6)
- CYP17A1 (cytochrome P450 family 17 subfamily A member 1)
- CATSPERZ (catsper channel auxiliary subunit zeta)
- ZNF770 (zinc finger protein 770)
- PADI3 (peptidyl arginine deiminase 3)
- TM4SF5 (transmembrane 4 L six family member 5)
- C11orf21 (chromosome 11 open reading frame 21)
- PRKG2 (protein kinase cGMP-dependent 2)
- MUC3A (mucin 3A, cell surface associated)
- PLCD1 (phospholipase C delta 1)
- SPRY1 (sprouty RTK signaling antagonist 1)
- KCNN2 (potassium calcium-activated channel subfamily N member 2)
- HTR1F (5-hydroxytryptamine receptor 1F)
- H2AC15 (H2A clustered histone 15)
- TSC22D4 (TSC22 domain family member 4)
- ADGRE1 (adhesion G protein-coupled receptor E1)
- HOXC4 (homeobox C4)
- CGA (glycoprotein hormones, alpha polypeptide)
- SIPA1 (signal-induced proliferation-associated 1)
- EXD3 (exonuclease 3'-5' domain containing 3)
- THNSL2 (threonine synthase like 2)
- EML4 (EMAP like 4)
- CARTPT (CART prepropeptide)
- ADAMTSL3 (ADAMTS like 3)
- KLHL25 (kelch like family member 25)
- SLC2A9 (solute carrier family 2 member 9)
- TBC1D19 (TBC1 domain family member 19)
- PDE8B (phosphodiesterase 8B)
- DGKE (diacylglycerol kinase epsilon)
- TNFSF9 (TNF superfamily member 9)
- DNMT3A (DNA methyltransferase 3 alpha)
- KCNQ3 (potassium voltage-gated channel subfamily Q member 3)
- ZFP37 (ZFP37 zinc finger protein)
- CCT6B (chaperonin containing TCP1 subunit 6B)
- AP1S1 (adaptor related protein complex 1 subunit sigma 1)
- ZNF682 (zinc finger protein 682)
- GPR157 (G protein-coupled receptor 157)
- CCDC68 (coiled-coil domain containing 68)
- NALF1 (NALCN channel auxiliary factor 1)
- IFNA17 (interferon alpha 17)
- TLR1 (toll like receptor 1)
- SEMA6D (semaphorin 6D)
- CUZD1 (CUB and zona pellucida like domains 1)
- ADAP2 (ArfGAP with dual PH domains 2)
- ITM2C (integral membrane protein 2C)
- FAM76A (family with sequence similarity 76 member A)
- C1orf159 (chromosome 1 open reading frame 159)
- OVOL1 (ovo like transcriptional repressor 1)
- HIVEP3 (HIVEP zinc finger 3)
- DRD1 (dopamine receptor D1)
- TNFRSF17 (TNF receptor superfamily member 17)
- ZNF343 (zinc finger protein 343)
- PAX9 (paired box 9)
- CMKLR2 (chemerin chemokine-like receptor 2)
- FBXO31 (F-box protein 31)
- ARHGEF17 (Rho guanine nucleotide exchange factor 17)
- TMLHE (trimethyllysine hydroxylase, epsilon)
- DCAF4 (DDB1 and CUL4 associated factor 4)
